Organism: Mus musculus
Source: Enrichr library RummaGEO DrugPerturbations 2025
Set type: genes differentially expressed after treatment with a drug or compound
Resource: https://rummageo.com/

Up-regulated or higher (406):
Fancd2, Dsn1, Wdhd1, Gda, Mx1, Lpar5, Csf2rb, Myc, Mafb, Lrr1, Mmp25, Pcna, Osmr, Iqgap3, Mcm5, Dnah10, Rab15, Ankle1, Cdc20, Mcm3, Rin1, Ubd, Urb2, Mybl2, Arpc2,
Cd24a, Cxcr2, Alg8, Spag5, Troap, Casp3, Ripk3, Kif14, Micall2, Kif18b, Stx11, Bcl2l15, Adamts15, Cenpm, Ipo5, Ccnf, Steap4, Trip13, Tk1, Strap, Impa2, Cdhr1, Utp20, Cpox, Adam8,
Gemin6, Smad1, Nfkbia, Elavl1, Ccr7, Fetub, Tnfaip3, Ankk1, Mrps2, Plk2, Pglyrp2, Hrob, Alox8, Il17ra, Syce2, Marcks, Selp, Gml, Il17c, Orai2, Shq1, Lig1, Spc24, Sele, Hnrnpf,
Lcn2, Dusp6, Zfp217, Sfxn1, Slc35f2, Rtp4, Cdca7l, Ska1, Tcf19, Kpna2, Jpt2, Chi3l1, Tpx2, Mlkl, Hnrnpab, Tedc1, Nudt5, Rrs1, Cdk1, Plau, Chtf18, Fignl1, Birc5, Mapk11, Ebna1bp2,
Ccsap, Hmgb2, Ccne1, Ranbp1, Gch1, Ung, Clspn, Cks2, H2az1, Csf2, Cenpw, Dhfr, Stom, Lrp8, S100a8, Fanci, Cdc6, Ampd3, Sapcd2, Psors1c2, Bub1b, Oip5, Cxcl16, Nrg1, Rad51,
Zc3h12c, Gpatch4, Chaf1a, Il6, Wwc1, Dctd, Eif4a1, Lrrc1, Rnf213, Exosc1, Coro2a, Fbl, Mad2l1, Mab21l3, Itgax, Nfkbiz, Rrm1, Ehf, Uba2, Snrpa1, Stat3, F11r, Slpi, Irf9, Sbno2,
Nudcd2, Incenp, Tacc3, Cenpa, Irak3, Rcc1, Scimp, Parp14, Rab38, Foxm1, Gck, Pabpc1, Traip, Asf1b, Ppargc1b, Endou, Junb, Cyp1b1, Mcoln2, Cenpu, Milr1, Dck, Pola2, Cep55, Nol11,
Mcm10, Lrrc8d, Pglyrp4, Ube2c, Tnip3, Cyp19a1, Slc39a14, KIF4A, Ptges, Prr11, Slc5a11, Rrm2, Plpbp, Hirip3, Bid, Nek2, Dkc1, Plbd1, Kif24, Mgst2, Haus4, Ncaph, Ncapd2, Slc7a11, Cdca2,
Nfasc, Lmnb1, Psrc1, Cdt1, Rnf31, Sema4c, Cd53, Cdkn3, Tfdp1, Kif22, Rfc4, Brca2, Uhrf1, Slc5a8, Muc1, Cth, Fam241a, Rad54l, Ubash3b, Ch25h, Dtx3l, Pole, Arpc5, Slc7a1, Rbm3,
Ccl17, Ldlr, Parp8, Mms22l, Slc16a6, Cdca3, Grpel2, Cdca8, Ccnb1, Susd6, Parp12, Pbx1, Kif2c, Il17re, Mcm4, Nup133, Birc2, Cenpn, Slc49a3, Nsd2, Xaf1, Tmem125, Lrrc4, E2f8, Ltv1,
Gmnn, Fgfbp1, Wdr12, Parp9, Chaf1b, Adamts8, Tnfsf15, Tyro3, Depdc1b, Ctps1, Knstrn, Shmt1, Cenph, Nfkbie, Aaas, Rad18, Stat2, Gstcd, Tcp1, Brca1, Cdca5, Tnf, Socs3, Galnt6, Spaca4,
Ptrh2, Hmgn2, Il6st, Ammecr1, Mcm7, Ccno, Traf1, Ceacam16, Nifk, Sde2, Pbk, Exo1, Ccl20, Snx2, Cox18, Slc5a9, Ccl22, Stambpl1, Fgf23, Timeless, Cyp27b1, Prag1, Cacna2d4, Rab32, Rrp15,
Il1r1, Donson, Stil, Bst1, Cd44, Hivep3, Bcl3, Pclaf, P2ry12, Prim2, Irf7, Lif, Nanos1, Ube3d, Kntc1, Prss53, Slc5a1, Pik3r5, Ccnb2, Mcm2, Ndc1, Rnase1, Aurka, Tyms, Dscc1,
Plk1, Bard1, Rbm17, Itprid1, Wdr46, Taf9, Rad51ap1, Ftsj1, Map3k6, Mtss1, Orc1, Ticrr, Xdh, Gins1, Kcnh1, Lgals9, Nfkbid, Epgn, Mcm6, Gpr15lg, Ska3, Ppp4r1, Cyp7b1, Aurkb, Ftsj3,
Epb41l3, Gtse1, Dennd2b, Ier3, Il13ra2, Skap2, Ccl2, Macir, Sting1, Cgas, Jag1, Racgap1, Zwilch, Vrk1, Zmynd15, Kri1, Set, Fanca, G3bp1, Lamtor3, Zfp36, Cdc45, Myo1g, Nsl1, Cit,
Ahsg, Ccna2, Nolc1, Hmgn1, Eme1, Slc29a2, H3c13, Cd80, Skp2, Msr1, Cd40, S100a9, Nup43, Igf2bp1, Zc3h12a, Isg15, Slc2a6, Krt222, Melk, Rnasel, Icam1, Usp3, Kif20a, Abcc3, Mxd3,
Rgs16, Nfkb1, Snrpg, Hmmr, Nod2, Dcstamp

Down-regulated or lower (400):
Dusp18, Col11a2, Sdk2, Aif1l, Pkd1, Tmod1, Actc1, Tesc, Cldn23, Acsf2, C2cd4a, Ephx2, CYP2F1, Abca4, Slc30a9, Ciart, Agpat5, Tmcc3, Map3k7cl, Srcin1, C1qtnf3, Tmem100, Klhl29, Gdf10, Specc1l,
Armh4, Chd3, Prdm2, Mpzl1, Adamts14, Sybu, Foxo1, Sat2, Frmpd1, Errfi1, Ccdc149, Dkkl1, Igfbp5, Clcn1, Ptpn21, Adcy9, Ppp2r2c, Lzts1, Slc44a2, Tbc1d24, Cobl, Snx21, Engase, Krt15, Krt32,
Mxi1, Tcp11l2, Gpat3, Adgra3, Pcsk6, Agfg2, Hspb1, Plxdc1, Mcu, Ppp1r12b, Scgb1a1, Csdc2, Ephx1, Popdc1, Arhgap24, Mypn, Cnnm4, Lpar2, Tshr, Ppm1a, Gpsm1, Ank1, Jph1, Lgi3, Faim2,
Sgce, Dusp15, Ppip5k1, Kif13a, Fam168a, Lrig1, Add2, Ank, Micu1, Cnn3, Egflam, Col10a1, Myh7, Slc16a10, Otud1, Gng4, Atp8b2, Tacc2, Krt80, Ncald, Cd82, Cacna1g, Dnmt3a, Susd5, Dmpk,
Slc6a2, Myom3, Ppfibp2, Cd247, Nxph3, Mrc2, Plin1, Gipc2, Camk2a, Kcna5, Glb1l2, Col4a4, Lyg2, Timp3, Faah, Tob1, Iqsec3, Slc46a2, Cdh4, Casq1, Pax9, Ngef, Pfn2, Olfml1, Echdc3,
Atp1b1, Kcnb1, Aagab, Arnt2, Fgf1, Fras1, Ubl3, Vwa7, Kcng1, Eps8l2, Hmcn2, Slc20a2, Thbs2, Olfm2, Itih6, Npnt, Usp2, Sbsn, Csad, Krt23, Ablim3, Adamts16, Hcar1, Sec14l5, Catip,
Pnkd, Ripor3, Klf9, Serpina12, Cry2, Sgsm2, Slc38a3, Lpl, Ctsw, Pdzd7, Lag3, Camsap3, Abtb2, Lamb3, Ntrk2, Ufsp1, Gpt, Klhl31, Scn4a, Nedd4l, Dusp8, Lnx1, Lpin1, Ttc9, Large1,
Grb14, Calml3, Klhl8, Otoa, Srgap3, Kank1, Rbfox2, Pitpnm3, Alpk3, Cfap251, Pir, Tat, Trim55, Rab40b, Tex2, Rragd, Islr2, Col6a6, Sertad4, Amotl1, Myh4, Rab5b, Gabarapl2, Insyn1, Apcdd1,
Gpr157, Rorc, Foxo3, Lmod3, Fut1, Nr1d1, Gask1b, Upk3b, Oxr1, Capn3, Tent5c, Slc8a3, Ano8, Zfp46, Dok4, Cd96, Cbs, Perm1, Wnk2, Lgr6, Chd9, Retn, Fer1l5, Rnf227, Tmem182,
Fam117a, Zhx3, Zbtb16, S100a3, Hspb8, Stac3, Nck2, Itga11, Nos1, Cacna1a, Awat2, Scara5, Acsl6, Myoz3, Crlf3, Ca6, Gramd1b, Kirrel3, Xylt1, Aqp5, Golga7b, Cybrd1, Chrnb1, Glt8d2, Kcnc1,
Alas2, Ppp1r26, Cyb5r2, Ube2h, Gramd4, Fhdc1, Parp6, Zfp12, Arhgef28, Ckmt2, Lysmd1, Phkg1, Mycbp2, Crlf1, Rab11fip4, Edn3, Cib2, Narf, D5Ertd579e, Angptl1, Kifbp, Nrep, Acsl1, Aqp7, Shisa7,
Nes, Krt77, Gdf5, Tox3, Proca1, Ccdc117, Arhgef19, Cavin4, Dpp6, Fam20b, Phospho1, Syngr1, Cdh13, Oser1, Cyp27a1, Marchf8, Map4, Tmem43, Znrf1, ZNF395, Aass, Cnst, Ehhadh, ZNF648, Atg16l2,
Mylk4, Pon1, Sccpdh, Camkk1, Heyl, Btc, Dnaja4, Gng13, Tbc1d1, Zbtb4, Bhmt, Col16a1, Stim1, Arpp21, Csnk1e, Slc24a3, Camk1g, P2rx2, Slc6a13, Gnao1, Pkp2, Itpr3, Angptl2, Fbxl16, Ky,
Fgf18, Pdzrn4, Phyhip, Hrc, H6pd, Lrrc75b, Fhod3, Rnf112, Slc6a19, Vipr1, Pde4d, Trim32, Rbm24, Pxylp1, Rasgef1b, Prkn, P4ha2, Smim14, Klhl33, Ell3, Laptm4b, Zfyve1, Shpk, Isl1, Chrna4,
Tspyl4, Nkd2, Prr33, Paqr8, Cyp2e1, Arhgef3, Cx3cl1, Chrd, Rarres1, Bmp6, Chrnb4, Lcat, Pdgfrl, Slc9a2, Aoc3, Tef, Map2k6, Ache, Ppp1r13b, Nckap1, Wif1, Wdr93, Unc5b, Tmem178b, Dbp,
Pcp4l1, Tiam2, Phka1, Prss36, Itpkb, Ccdc136, Astn2, Slc22a17, Slc6a4, Sec22c, Crym, Ephb3, Pfkm, Smtn, KIAA1755, Cdr2, Colgalt2, Pdgfb, Col27a1, Clec3a, Hexb, Arhgef9, Gp1ba, Ca11, Dlg4

Set: GSE149880 0 V 1 TAMOXIFEN MOUSE
Study: GSE149880
